Screen: Regulators of phagocytosis by macrophages in J774, Exposure to magnetic IgG-coated bead
Species: Mus musculus
Database: BioGRID ORCS
Description: Hit genes with a negative castle effect are those whose KO blocks phagocytosis, hit genes with a positive castle effect are those whose KO increases phagocytosis
Cells: J774 (macrophage)
Setup: Other, 24 Hours, Exposure to magnetic IgG-coated bead
Phenotype: phagocytosis
Library: Bassik Mouse CRISPR Knockout Library (CRISPRn, knockout, Cas9)
Format: Pool, phenotype screen
Genes scored: 22898
Analysis: CasTLE
Study: Kamber RA (2021), PMID 34497417

Hits (372):
Fermt3, Arpc4, Ric8a, Nckap1l, Actr2, Arpc3, Gna13, Commd3, Ube2l3, Commd8, Fcer1g, Itgam, Vps18, Actr3, Rhoa, Hsd17b12, Commd5, Ilf2, Dph2, Mesd, Vps11, Brk1, Psenen, Pcbp1, Lamtor1,
Etv6, Itgb2, Son, Elp5, Arih1, Dnajc13, Commd4, Adam17, Myo9b, Arpc2, Washc4, Gabpb1, Lpar6, Ccdc22, Ncstn, Commd2, C3ar1, Pelo, Tsc2, Ankrd11, Mapk14, Rpe, Brd2, Pdcd10, Vma22,
Rapgef2, Hspa14, Tln1, Aph1a, Slc35a2, Fasn, Fmnl1, Eif3d, Orc3, Gm3685, Krt78, Washc5, Rhog, Gale, Wasf2, Ptdss1, Gm3411, Phb1, Washc1, Ccdc93, Snx5, Myh9, Flcn, Sptlc2, Vps16,
Wdr7, Gm3127, Runx1, Atxn2l, Gm3453, Arf1, Rreb1, Vgf, Mocs3, Vps13d, Hacd2, Pds5a, Flii, Commd10, Rabif, Gm10338, Cdk4, Hsp90b1, Psma1, Kti12, Acsl4, Mapk9, Gm8279, Tm9sf2, Cfl1,
Arfrp1, Stk24, Lamtor2, Cryab, H2-Q6, Pten, Rbm25, Utp15, Elavl1, Lbhd2, Cd63, Gm3012, Gm10413, Gm5795, Mdn1, Cnot9, Hmga1, Cnot4, Lamtor4, GM20388, Alyref, Cep57, Mafb, Alg3, Suv39h1,
Clpp, Nup107, Ftsj3, Fcgr3, Itpk1, Gclc, H1f1, Ints15, Atp2b1, Naa15, Map2k4, Atg9a, Nutf2-ps1, Prkcsh, Elp3, Ptprc, P4hb, Commd1, Pole4, Jun, Rock1, Cyfip1, Sptssa, Axin1, Psmb7,
Slc25a21, Pfdn2, Commd6, Ccnk, Stub1, Chd8, Pvalb, Acsl1, Dap, Rraga, Csk, Psme2, Psmb1, Nutf2, Mtmr6, Elp1, Btbd35f5, Msn, RP23-242C19.7, Mgat1, Vps41, Ctdsp1, Pdcl, Msr1, Usp37,
Vps45, Mogs, Psmd1, Atp2a2, Fn3krp, Gm6899, Bglap2, Nuak1, Lcp1, Mfn2, Gm21778, Kmt2d, Gins1, Prex1, Gm10263, Gls, Arhgef1, Tsc1, Atp5pf, Psmc3, Mtmr9, Nek4, Ikzf1, Znfx1, Papss1,
Fars2, Zfp764l1, Cope, Palb2, Bod1l, Mapkapk2, Bglap, Eif4b, Ankfy1, Rpp21, Polr1h, Sptlc1, Arhgap9, Rnasek, Gm21988, Nkx3-2, Wnk1, 2200002D01Rik, Dhh, Ybx1, Coasy, Atp6v1e1, Washc3, Hdac3, Pik3r5,
Ptpn23, Ccdc12, Glp1r, Arhgap10, Meaf6, Ggps1, Selenoi, Wdr74, Tsr1, Gm3500, Cavin1, Igkv4-57, Wipi2, Sin3a, Tpt1, Spindoc, Elof1, Colgalt1, Kras, Ptpn1, Tmem33, Tbx4, Apex1, U2af2, Mob4,
Hmgn2, Styxl1, Etnk1, Gnb2, Xrn2, Btbd35f26, Btbd35f18, Btbd35f17, Mmachc, Rps28, Dtx3, Exoc4, Ndufs1, Sec13, Krtap5-4, Rnf41, Fen1, Taf5, Mrpl35, 4833439L19Rik, Mau2, Rubcn, Rpp38, Btbd35f3, Btbd35f4,
Slc39a9, Tor4a, H4c18, Tardbp, Mcm7, Actr5, Pfas, Atp5f1b, H2ac22, Rfc4, Slc35a5, Kif4, Cdk5r2, Or4k1, Vps35, Tbx6, Gm21854, Clec5a, Nelfb, Pot1b, Rbl2, Uspl1, Gm3460, Dnajc2, Dnmt1,
Edem1, Gm9920, Dis3, Pik3cg, Ccl5, Gm3239, Cox7b, Fgd3, Ccnd3, Psmd4, Plec, Btbd35f2, Mef2a, Zeb2, Spcs3, Larp7-ps, Gm3002, Gm3373, Stt3b, Btbd35f13, Nelfcd, Hspe1, Psmd14, Gm8265, Ltk,
Ldha, Haus3, Ppp1r12a, Abraxas2, Atp6v1f, Syvn1, Eif2b2, Elp6, Rps21, Cds2, Xrcc3, Eif2b3, Rmnd1, Clp1, Srsf6, Gm10132, Dusp4, Atic, Wdr75, Urb1, Rasa3, Rpl23a, Selplg, Plaa, Arf4,
Ints1, Gm3629, St3gal5, Gm2974, Sec14l1, Rragc, Tcstv3, Trnt1, Hscb, Ctc1, Cab39, Gabpa, Hectd1, Atg3, Trappc5, Egln1, Arhgdia, Setx, Gm3252, Efna2, Gnb1, Smarcd2
